CPC013 HT29 6H-hy-10181-10.0
Homo sapiens, Enrichr library LINCS L1000 Chem Pert

Set type: genes differentially expressed after treatment with a drug or compound
Resource: https://clue.io/

Up-regulated or higher (41):
ABCC6, ADH5, AGFG2, ANKRD12, APOOL, ASRGL1, BLK, BTBD2, C2CD5, CASKIN2, CBLL1, CD81, CDHR1, CLN3, CRYZ, CUL9, CYP1A2, CYP2W1, DCAF10, DST, DYNC1LI2, EBP, EDA, ELK4, EP300,
ERG28, ERLIN1, FDPS, GRID2, HNRNPH2, ICAM3, JUN, LOXL1, MNAT1, MPC2, NALF2, OXCT1, PLXNA1, RPL18, SOD2, TRIM13

Down-regulated or lower (50):
BBIP1, ATP2B1, DDIT4, AGFG2, FAM153A, BCLAF1, ABCC5, PRPF18, MSH6, CA4, ARHGAP25, CDC40, FOXC2, CLDN7, CCR9, TALDO1, MRPL19, NRAS, SH3BP5, GABRE, NPM1, HTATSF1, HDAC6, MTCL1, AURKA,
FAM149B1, COMMD8, CHMP6, ASAH1, ALX3, CCDC15, DRAM1, CARMIL1, JPT2, TNIP1, GNA11, EIF4E2, DPP6, AIP, NPRL3, RGS10, FOXO1, ATP2C1, DHRS9, SMNDC1, IPO9, NALF1, NOS3, ABHD2, BAHCC1
